Set: K562 BISINDOLYLMALEIMIDE IX 1ΜM 24H
Species: Homo sapiens
Database: Enrichr library Sciplex Drug Perturbation Signatures 2025
Set type: genes differentially expressed after treatment with a drug or compound
Resource: https://jaspar.elixir.no/

Up-regulated or higher (498):
ABHD18, NCAPG2, CCDC137, MGAT5, RPS12, EIF3K, KANSL1, EXOC6, UBE2N, CDC37, CPT2, PGAP2, AFG3L2, MPDU1, SFPQ, ABCB10, GGA1, IP6K1, ZNF644, STC2, ANKRD17, ETFA, XKR3, CCDC14, PHF14,
BCAT1, LATS1, TNPO3, WWOX, SH3GL1, IREB2, VPS8, ZBTB35, RPL37, CEPT1, PPIL2, ZNF407, XIAP, ZFAT, SRSF4, MOB1A, KLHDC4, DLG5, ADAM10, NF1, LYL1, TMEM209, POLH, MRPS34, WDR37,
MAP4, TMEM69, SNTA1, POLK, CMAS, UBE2J2, RTN4, SF3B1, OXSR1, XRRA1, SLC38A10, XPO1, RPLP2, FUT8, SMIM8, CLEC16A, MARK3, PDPR, CREB3L2, LSM8, DCAF7, GMEB1, SPIDR, RFWD3, HSPG2,
NLRP1, TTC17, UQCRH, FAF1, LRSAM1, YWHAE, NDC1, POLR3C, MACROH2A1, PTRH2, PRPF40B, CPED1, KCNQ5, FHIT, ATM, FAM174B, DTNBP1, ODR4, MTDH, EHBP1, TRUB2, SLC25A19, TTLL12, SAMD4A, KPNA4,
HOOK2, SIRAL2, LETMD1, SNRNP40, TRIT1, MOV10, HMBS, COG5, PLOD3, BLTP1, PDCD6, RALY, HSPD1, SUGP2, ATG7, RFC4, SLC10A7, CLASP2, BICD1, RRP1B, SAP130, CLCN7, RAB3GAP2, ZFR, ALDH1A2,
EIF2S1, FAM168A, DBN1, YJU2B, BPTF, PRRC2B, PPP3CA, ZNF195, CFAP70, QPRT, MCPH1, SCD, MECR, GGPS1, CELF1, NUP37, NSD1, SMURF1, KIF2C, TRIM41, MECOM, NUP210, SUSD1, ZNF124, ZNF789,
PPP1R12A, GTF2IRD1, HAUS2, MFSD11, STX6, IBTK, RPRD2, SOS1, ACBD6, ZRANB2, PDE4A, CALU, SPTA1, RBMX, MDH2, UBE2D2, DDX17, ARHGAP24, HBG1, PRKX, KEAP1, ATP11A, AGAP3, LOC112694756, TRPC1,
PARN, ABCA3, MED29, AP1G1, VPS54, DNAJC11, ACYP2, UBE2G2, FAU, TOX4, MTG2, RAD51B, UBE3D, DNAJC2, ANKRD10, DGCR2, TPI1, ATAD2, RPL32, CAMKMT, RBPJ, TMEM144, SCARB1, ATP6V0B, FAM193A,
ATP11B, AAGAB, DHX37, UTP14A, HMGCS1, MBTD1, ARPC2, AGK, POM121, INSIG1, RPL35A, MAN1A1, CDCA8, IGBP1, ADGRB3, WDR45, RBM6, PHGDH, TYW1B, ARL8B, MLLT10, FBXO28, NUP107, RAB27A, SMARCC1,
ENSA, NCAPD3, USP49, LNPK, GOLGA2, SUCLG2, PDPK1, GYPC, FBL, LTBP4, RPS8, NUP35, TAF2, MRRF, EYA3, CCAR1, P4HA1, PPP1R8, TRAPPC12, RAD52, DOCK11, BDP1, PHKA2, EXOSC9, WDR4,
FDPS, DSCAM, KLHL20, SMARCA4, CDK5RAP1, XRCC2, VPS36, CTTN, ZNF623, UBQLN1, ULK4, TAF15, PIAS1, WARS1, LIMD1, SLC20A2, NCOA7, TUFM, NDUFA5, PRKD2, ZNF714, ENOSF1, IARS1, ANXA11, EPB41,
FKBP5, MRPS25, TNFRSF10A, VRK2, TAB2, PMEPA1, PPFIA1, SMARCAD1, TSEN2, PCSK6, SLC38A9, DIP2A, ADGRV1, RPL12, EEFSEC, FBXO11, SARS2, MFHAS1, GTF2IRD2B, EIF4G3, XXYLT1, CCDC18, AARS1, PKP4, ASCC3,
TACC3, RELN, PPIA, SUMF1, PSPH, SACM1L, ACACA, GPR137, ANAPC16, ATP5MC3, APPBP2, TMEM120B, ARL5A, PRKAR1B, STRIP2, LRPPRC, VPS25, UQCRC2, EIF4B, FASTKD1, PROS1, RSL1D1, SQLE, ABL1, AP1M1,
TIMCC, SNX8, TFR2, RNASEH1, HNRNPU, CRK, DCAKD, MLH1, UNC13D, PCLAF, LONP2, KHDC4, AK1, LMBR1, BMP2K, STX16, RAB11FIP1, NAP1L4, CCNT2, CPSF1, SLC25A13, FDFT1, PDS5B, KLHDC10, SERPINB9,
RBBP4, FOXRED1, TMEM63A, DNAJC7, RPL15, CHCHD3, SCYL1, UBE3C, COLGALT2, MTHFR, MACROD1, QTMAN, DDX52, THADA, HSPA4, ARL13B, DGCR8, TANGO6, ESRRB, DNAJC6, SSH2, ARHGAP11B, MICU1, MTHFD1L, MYO9B,
DNAH14, NASP, PPIB, YARS1, FADS2, CGGBP1, FNBP4, RAD51C, PRMT2, BCCIP, OLA1, RPL23A, MRPL3, BLM, HLCS, LYPLA1, CEP170, RPL18, CAPZA1, PPM1H, NFIA, PRKDC, RPL31, ZMYM2, EPRS1,
SCFD2, KRT18, CAPN7, RERG, CD63, TBC1D32, BHLHE40, XPNPEP3, VPS41, ADAT2, TBC1D5, FAM178B, TRPM7, GALK2, HCFC2, CDK5RAP2, CENPP, ANKRD23, SENP5, SND1, KCNH5, TIMM17A, PKM, MUSK, SCAND3,
SLC25A17, SLC7A11, RRP36, TBCA, TFAM, PNPT1, ST3GAL3, SCMH1, PBRM1, IDE, DYNC2I1, LDLR, TMEM192, FOXP1, AIG1, PABPC1, NAALADL2, DDX18, BANP, PDXK, GDA, RPLP1, IMMP2L, FAM133B, COP1,
NMNAT1, PWWP2A, KIF18B, HADHA, MYL6, TRAK1, PARD3B, SLC7A5, ZNF83, MGA, CNOT10, SORCS1, EMC3, TRNT1, SATB2, ZNF346, GFRA1, PIK3C2A, UQCC1, GDE1, CNST, FKBP14, ARL15, SSR2, NCOA6,
SPTB, ZC3H7B, CYBC1, DEPDC5, CA8, PHPT1, NCAM2, NRDC, NSUN6, ZZZ3, ITCH, BRD4, LAMP2, RPL10A, GAPDH, DGKH, FARS2, PPP1R12B, GPHN, PALLD, NSMCE2, RCSD1, SIK2

Down-regulated or lower (500):
HPCAL1, ACTN1, SDF4, HSPA9, H2AC6, TNRC6B, EPC2, TRA2A, PDSS2, NFATC3, JMJD1C, AP3B1, ZBTB20, RB1CC1, PHTF1, CBL, SETD5, CXXC5, SMC3, UBE2I, RABGAP1L, TBL1XR1, OSBPL9, RNF213, SLC25A37,
SLC44A5, NDUFS4, ANK3, SLC38A2, RBM15, MKLN1, GLUL, TOR1AIP2, UPF2, MIPOL1, WDFY2, SLC25A21, ZC3H13, OGDH, IPO11, CDIN1, DOT1L, TTF2, EPHB6, CLOCK, LTBP1, TLN1, CTSD, WDR25, ZEB2,
RERE, SMCHD1, PHF21A, SLC22A23, CLSTN1, STXBP5, UBR4, MAPK8, CDH12, PDE8A, WWC2, NCAPD2, REEP3, TXNL1, ZNF326, PPM1F, LASP1, CMBL, PTBP3, RSBN1L, ANTXR2, FKBP8, MEIS2, RILPL1, HSP90B1,
ETV6, LPIN2, ST6GAL1, DLK1, RNF130, MVD, UBR5, NUCKS1, CDYL, MBOAT2, NUP160, GGA2, PPP1R9B, STAU1, PPP1CB, SINHCAF, ZNF609, CEMIP2, PDCD10, NCOR1, ANKRD12, SNX9, SMAD3, RNF216, TMOD1,
AHNAK, VGLL4, ARID4B, PDCD4, CCND3, RHD, TPR, ENOX2, UBR2, STARD3, PPARD, RAB31, NIPBL, MOB3A, WASF2, VIM, LRP10, AHCYL1, JARID2, TUBB, AGPAT3, RORA, PDIA3, PPM1D, CRLF3,
CCDC66, ZNF518A, DENND1A, ADGRE5, BRCC3, KDM4B, HBG2, KMT2E, ARHGAP21, HNRNPF, OSBPL3, P2RX1, PJA2, GDI2, ERN1, SBF2, GPS2, PARD3, FZR1, EMP3, TIMP1, ARHGEF12, CBR4, PPP2CB, SPRED1,
RO60, SIRT1, ITPR1, ERGIC1, KDM3B, KDM5A, VMP1, SON, YEATS2, ACER3, AKAP9, CEP85L, NARS2, ANK1, WT1, PSMA1, AP2M1, SLC35F5, DNAJC1, SMG1, HIP1, BBX, KIF2A, HIC2, HP1BP3,
CDC27, PRKCB, RNF111, ABL2, TMEM181, SPTBN1, TNRC18, DNASE2, CAPZA2, RAD21, TAOK3, FBXL20, MINDY2, SPC24, LYN, ADAMTS3, PSMD1, ARID1A, NCOR2, EIF2AK1, BCAS3, MBNL1, SCAI, MAPRE2, TBCD,
ITSN2, GNPDA1, KDM6A, MARCHF6, SIPA1L1, UBA6, UBA2, MYO3B, SMYD3, INO80, ESYT2, CAVIN1, RPL7L1, CSNK1D, TP53BP2, HSPA5, FCHSD2, CERS6, BCOR, DPP8, RUNX1, ADAMTS14, FGD6, ANGPT1, FBXO42,
PCED1B, CCDC91, PI4KA, CAP1, HEATR1, GFOD1, BRAF, FYRD1, MTOR, COXFA4, SFT2D2, QRICH1, PCMTD1, CDC42BPA, MOB1B, BAZ1B, ZMYND8, CCT5, LUC7L, PIBF1, NCOA3, CBFA2T3, SEC63, PDS5A, DENND4C,
RPL3, UBE2H, TCF7L2, EIF1, DARS1, CALN1, USP34, PDXDC1, PTPN4, MEF2C, KDM5B, ITFG1, CDCP1, FLNA, TLK2, CSDE1, DEK, GATAD2B, HBZ, BZW2, RICTOR, HBP1, ASAP1, SETX, ATXN2,
ASPM, KIF14, XRN1, STAT5B, NR2C2, BAZ2B, AUH, NUDC, MAPK1, OSBPL8, AMBRA1, AFDN, CHD4, SPPL3, PACSIN2, PCDH9, UBE2D3, EIF4G1, MAP3K5, MACF1, ECPAS, NMT1, MED13L, HSP90AB1, IGF2BP2,
MYO18A, HNRNPA2B1, ELOVL5, ATP1A4, PRP4K, MRPL13, DIAPH1, LSM14A, MIA3, HMBOX1, ACTN4, RAP1A, KDM7A, GOLGB1, NUMB, SEC31A, UFD1, AKAP8L, HDLBP, KLHL24, RPS18, MKNK2, PSMD14, TPX2, ASPH,
RPS6KA5, SLC19A1, KCNMB3, GFPT1, TNFAIP8, MSI2, TFPI, ANP32B, SLC2A3, LRRFIP2, HDAC8, SEMA4B, ETNK1, DCHS2, KDM2A, CLINT1, ZBTB11, CBFA2T2, ATP2A2, MKI67, MBNL2, RASSF3, ARHGAP6, KIF5B, FAM171A1,
CCDC47, CHD6, KMT5B, CEP350, FBXL13, PTPRA, SLTM, TTC7B, KATNIP, RUFY2, AGAP1, TET3, NEDD4, URB1, NUDT3, TTC21B, SKI, SRRM2, LRP12, GALNT5, PLCL1, UBE2G1, TMEM131, TUG1, RANBP9,
ANO6, YES1, SNX29, HERC1, DAPK1, LSG1, AGO2, TGFBR3, SRGN, FBXO17, SETDB2, UGCG, TMEM245, HBE1, MEIOB, CLIC4, VAPA, CEP295, PRKCA, PTBP2, ANLN, CAPN2, ERBIN, CDK6, H2BC8,
GDNF, UBXN4, TXNRD1, CRTC3, CCNY, WDR44, RRAS2, GABRG3, ACIN1, ABHD5, MYCBP2, WAC, EIF2AK4, USP47, SLC35F2, ACSM3, SLC25A36, NUFIP2, SLC16A1, UBR3, TET1, DCP1A, LIMS1, LRIG1, BACH2,
KPNB1, UBN2, NDFIP1, TRAM2, EP300, TELO2, FYB1, MARCHF3, PLEC, UBXN7, LAPTM5, USP24, SIK3, CENPF, PTK2, RSF1, RPS2, RNF168, JUP, PUM1, GPSM2, EIF3E, TCF12, SNRPB, HELZ,
RNF24, EEA1, VCL, SLMAP, GON4L, FUS, GPC5, CMIP, PTPRJ, NFAT5, ROCK1, ST8SIA6, ZYG11B, USP14, CR1L, MSN, CFAP20DC, STMN1, SENP7, KNL1, CASS4, VPS13B, TRIP11, DENND4A, USP32,
HMG20A, NCKAP1, MCM3AP, CREBBP, RPL37A, ATP2A3, VPS13A, TAF4B, MBD4, WASL, GNGT1, POM121C, CTNNA1, VPS13D, EPS15, RPL11, VEPH1, CTSC, SSBP2, ARHGAP18, SSBP3, FER, AGPAT5, BRIP1, EZH1
